Organism: Homo sapiens
Source: Enrichr library Drug Perturbations from GEO
Set type: genes differentially expressed after treatment with a drug or compound
Resource: http://www.ncbi.nlm.nih.gov/geo/

Up-regulated or higher (220):
MIR301A, FRMPD4, CYTOR, SGK1, MIR485, CILP, PTP4A1, SNORD73A, KLHL4, VTRNA1-3, ALAS1, MRO, KIF21A, KCNMA1, RNU4-1, ANXA1, TUBB4A, HSD3B2, SLC7A1, FABP4, GSTM3, SNORD114-6, MIR145, SLC23A2, MIR93,
MIR487A, MIR148B, RAB31, MIR503HG, SNORD78, MIR99A, CXCR4, LPL, MOB4, RBM47, SNHG1, PECAM1, SNORA75, IL1A, MIRLET7E, SV2C, AURKA, HSD17B3, ANPEP, MYOZ2, CHST1, RGCC, MIR30E, MIR410, CACNB2,
RGS5, COCH, MIRLET7C, C6, SLC6A9, GRIA3, MIR10B, GSDME, CD93, NR4A3, CDK8, MIR509-3, RORA, SNORD22, MCAM, LPAR3, KIR2DL4, CP, PAPSS2, PGF, FNDC7, SDS, BMP8A, MEOX1, MT1A,
SLC7A7, MOCOS, APOD, CLTC-IT1, PRND, SEL1L3, CHRNA7, SCRG1, MIR323A, MIR299, FBLN2, MIR181B2, MIR15A, MIR186, MIR181A2, HSD3BP4, LOC100288160, SERPINB8, APLN, SPINK5, FAM163A, MIR29C, ID3, FLJ32742, LIPE,
MIR143, ACTN2, TNIK, MIR22, MIR495, SNORD20, NR1H4, DPT, ANGPTL4, SULT1B1, MIR3120, TDO2, S1PR1, TLCD1, MIR134, SHC4, MIR199A1, NQO1, REG3G, MGST1, MOSPD1, MIR382, ADGRL4, CYP11B1, AADAC,
SNORA14A, TBX22, HIGD1B, CTH, SNORD75, MIR154, STARD13, DNER, NKAIN1, MIRLET7A2, SV2A, MIR15B, NPC1, MIR202, SLC6A6, SNORD38B, SLC7A11, SH3BGRL, CRYAB, TUBA4A, MCF2, S100A16, DKFZP779L1853, AOX1, MIR29B2,
FREM2, FGFBP2, HGF, CLEC12B, CYP19A1, F3, ESM1, ERP27, LOC730102, SORD, SGIP1, MIR503, ENPP3, GPR158, MIRLET7F1, CEMIP2, VSIG1, FRMD5, TF, CTNNA2, FDX1, RAB20, MIR107, AVPI1, PORCN,
CYSLTR2, QPCT, STAC, ALDH3A2, TBX3, MIR21, ARG2, SAMD5, SLC4A5, PDE8A, GOT1, PRPS2, PCK1, CPEB4, SLC47A1, MIR130A, AOPEP, THBS4, CD83, SOAT1, GK, MIR19B1, TTC36, TMEM163, FGF1,
MAOB, NXF3, DAAM2, MIR199A2, MC2R, GPRIN3, MIR377, SPRY2, MIR136, GPC4, GDF15, MPLKIP, MAPK4, PP12719, LOC100131541, CALHM5, ESYT3, RAP1GAP, MIRLET7G, MIR181B1

Down-regulated or lower (380):
ACSL5, ACTG2, ADAD1, ADAMTS5, ADD2, ADGRG2, ADGRG6, ADRB3, AGMO, AGR2, AGTR2, AHSP, AIF1, AK5, ALAS2, ALDH1A2, ALOX5, ALX1, ANKRD20A1, ANKRD20A2P, ANKRD20A3P, ANKRD20A8P, ANKRD26P1, AOAH, APLNR,
ARHGAP36, ATP1B2, AVPR1A, B3GALT2, BAGE4, BEND4, BMPR1B, BNC1, BRDT, C1QC, C3, C3AR1, C4A, CA10, CACNA2D2, CALB1, CARTPT, CASQ2, CBLN2, CCL21, CCR1, CD163, CD180, CD24, CD53,
CD86, CDC20B, CDH1, CDH10, CDH12, CDH18, CDH23, CDH3, CDH7, CDON, CHAD, CHGB, CHPT1, CHRNA5, CNTN1, CNTN4, CNTNAP2, COL6A6, CPEB1, CPVL, CR1, CRIPTO, CSF1R, CT45A1, CT45A2,
CT45A3, CT45A5, CTTNBP2, CX3CR1, CXCL10, CXCL13, CXCL14, CXCL9, CYBB, CYRIA, CYSLTR1, DAZL, DCAF4L1, DCAF4L2, DCLK1, DDX4, DDX43, DGKB, DIO3, DNAJB1, DOCK11, DPPA2, DPPA3, DPPA4, DSC3,
DSCR8, DSG2, DYNAP, EDIL3, EFEMP1, EGFL6, EGFLAM, ELAVL2, EMCN, EMX2, EPB41, EPCIP, ESRP1, EVI2B, EYA1, F13A1, FAIM2, FAT3, FBLN1, FBXO47, FCER1G, FCGR2A, FCGR2C, FGL2, FHDC1,
FKBP4, FLT1, FMN2, FNDC1, FOLR2, FOS, FSHR, FSTL5, GABRA2, GABRG3, GAGE1, GAGE13, GAGE2E, GAGE8, GALNT13, GDF3, GFRA1, GFRA2, GFRA3, GIMAP4, GIMAP5, GIMAP7, GIP, GJA5, GKAP1,
GLIPR1L2, GNAL, GNRHR, GPAT3, GPR183, GPR34, GRIN3A, GTSF1, GYPA, GYPB, H1-6, H2AC1, H2AC14, H2BC1, H2BC11, H2BC21, H2BC5, H2BC8, H3C7, H4C2, H4C4, H4C8, HACD4, HAPLN1, HBA1,
HBB, HBE1, HBG2, HBZ, HEMGN, HMCN1, HOXA2, HOXA4, HOXA6, HPGDS, HSPA1A, HSPA1B, HSPA1L, HSPH1, IGF2BP1, IGF2BP2, INA, INHBA, ITM2A, JCHAIN, KCNA2, KCNJ15, KCNMB2, KIT, LGI2,
LGR5, LIN28B, LINC02880, LINGO2, LMO3, LOC645188, LRRC2, LRRN4, LRRTM1, LRRTM3, LRRTM4, LUZP4, LYVE1, LYZ, MAGEB2, MAGEC1, MAGEC2, MAL2, MAP7D2, MMP7, MMRN1, MORC1, MOXD1, MPZL2, MRC1,
MS4A4A, MTNR1A, MYCT1, MYRIP, NAA11, NANOG, NANOGP1, NDNF, NEFL, NELL1, NELL2, NKAIN2, NLRP9, NNAT, NPHS2, NPR3, NRG3, NRG4, NRXN1, NTRK3, NTS, OCA2, OCLN, OIT3, OR8D4,
P2RY13, P2RY14, PAMR1, PARM1, PCDH11X, PCSK2, PDE8B, PIWIL1, PIWIL2, PIWIL4, PKHD1L1, PLA2G2A, PLN, PLPPR5, PM20D2, PMAIP1, POPDC3, POSTN, POU5F1, PPBP, PRLR, PROCR, PROK1, PROM1, PTPN3,
PTPRB, PTX3, QRFPR, RAB3B, RANBP3L, RBM46, RBMY2EP, REDIC1, RELN, REN, RERGL, RFX6, RGS1, RIPOR2, RNF125, RNF17, RNU4-2, RNU5E-1, RRAGD, RSPO3, RXFP1, RXFP2, SALL4, SCARNA6, SECTM1,
SELE, SELP, SELPLG, SFRP2, SLC14A1, SLC16A14, SLC18A2, SLC25A31, SLC2A12, SLC35F1, SLC4A1, SLC7A3, SLC8A1, SLCO1B3, SLCO1B7, SLCO2A1, SLIT2, SLIT3, SLITRK2, SLITRK3, SNORD115-23, SNORD116-11, SNORD116-13, SNORD116-25, SNORD116-26,
SNORD116-29, SOCS2, SORCS3, SORL1, SPOCK3, SPP1, SRGN, SSX2, SSX3, SSX4, SSX4B, ST8SIA6, STAB2, STC1, STK31, STOML3, STOX1, SULT1E1, SVEP1, SYT6, TBX18, TDRD1, TDRD10, TDRD12, TDRD5,
TEK, TEX14, TEX15, TFAP2C, TFCP2L1, TGFB2, TGIF2LY, TKTL1, TLR4, TMEM176A, TMEM176B, TPTE, TPTE2P3, TRIM36, TRIM50, TRPA1, VSIG4, VWF, WDR72, WHR1, ZFP14, ZFP42, ZMAT4, ZNF204P, ZNF578,
ZNF676, ZNF733P, ZNF804B, ZNF99, ZYG11A

Gene list: abiraterone DB05812 human GSE49244 sample 3300
Study: GSE49244
